# PHKG2 knockdown 96h MCF7

Organism: Homo sapiens
Source: Enrichr library L1000 Kinase and GPCR Perturbations
Set type: genes differentially expressed after knockdown, knockout, mutation or overexpression of the named gene
Resource: https://clue.io/

Up-regulated or higher (300):
ABITRAM ACO2 ADAMTS20 AGAP2 AKT2 ALB ALLC AMH AP4E1 APCS APOOL ARFGAP1 ARMH3 ASB7 ASIC1 ATOH1 ATP6V1C1 ATXN2L AZGP1 BARX2 BLK BMP8B BNIP1 C14orf93 CADM4
CADPS CAMSAP1 CAPN11 CASR CASS4 CCDC82 CDH12 CDH18 CEACAM8 CENPI CFAP74 CFL1 CHRNB3 CHRNE CIITA CLCN1 CLDN11 CNNM2 CNTNAP1 COQ8A COX7A1 CSF3 CST4 CTH CYB5R4
CYP2F1 CYSLTR1 CYTH2 DDR1-DT DDX42 DDX52 DGCR8 DHX9 DISC1 DLG2 DLGAP1 DMC1 DMWD DNAAF1 DOCK9 DRD3 DRD5 DUSP22 ECSIT EDA EFR3B ELL EMSY ENTPD7 EPB41
EPHA5 ERC1 ERC2 F8 FAF2 FAM174B FAM224A FASTKD4 FCGR3B FFAR3 FGF14 FHL5 FMO4 FZD6 GABRG2 GABRR2 GFAP GJA4 GJD2 GLRA2 GLRA3 GNAT1 GNAT2 GPATCH3 GPR45
GPR63 GPT GRK4 GRM7 GSTA3 GTPBP10 H3-3B H3C1 HCRT HESX1 HEXA-AS1 HOXA10 HOXA7 HYAL3 HYDIN IFNA14 IFNA4 IL33 INTS3 IQCH IRS1 JAK3 KCNH1 KCNH6 KIAA0509
KIAA1654 KIF25-AS1 KLF8 KLHL1 KLHL9 KRT75 KRTAP1-3 KRTAP4-7 LAMB4 LCOR LHCGR LILRA1 LINC00474 LOC202181 LOC220077 LOC257152 LOC400084 LOC647070 LPA LRAT LRRTM2 MAGEB4 MAGEC1 MAGEC3 MAPKAP1
MASP2 MBTPS1 MC2R MECR MEGF8 MGC12488 MMP10 MMP25 MMP8 MPC1 MS4A2 MTHFR MTMR8 MTNR1A MUC5AC MYBPH MYLK MYLK3 NACA2 NAPG NAV3 NDRG1 NKX3-1 NOTCH1 NPHP1
NR1H4 NRG2 NRIP2 NUDT9 OAT OLIG2 OR10H2 OR1D2 OR2H2 OR7C1 PACRG PAK5 PAX3 PAX4 PCDHA2 PCDHA6 PDCD11 PEX5L PIAS4 PIMREG PLA2G6 PLAAT2 PLAC1 PLD2 PLIN3
PLSCR2 PMCH POTEKP PPIA PPP4R4 PPP6R2 PPY2P PRAMEF11 PRKG2 PRPF6 PRPS1L1 PSG9 PTPRR RAP1GAP RARG RASGRF1 RB1CC1 RBMXL2 RBMY2FP REG1CP RGS6 RHEB RIGI RPAIN RPL13A
RPL15 RPL29 RPL6 RPS6KA6 RRN3P1 RSPH14 RUNX2 SCARF1 SCIN SEC14L3 SERPINA7 SETX SGK2 SGSM3 SHANK2 SHC1 SIRT2 SLC22A13 SLC25A5 SLC35H1 SLC4A5 SLC5A4 SLC66A1 SLCO1A2 SMAD5-AS1
SMG6 SMIM14 SMNDC1 SMR3A SMURF1 SMYD5 SNCG SPAM1 SPTLC3 ST8SIA2 STIM1 STK38L STXBP5L STXBP6 SUCO SYT12 TACR1 TAF7L TAPT1 TAS2R14 TAS2R16 TBX5 TEC TFAP2A TFDP3
THRA TMEM209 TMEM212 TMEM53 TNK1 TNMD TP53TG1 TPP2 TPT1 TRANK1 TREH TTTY2 TUBA1C UBXN8 UCP1 VPS28 YY2 ZBTB7B ZFP36 ZNF117 ZNF277 ZNF500 ZNF518A ZNF76 ZNF804A

Down-regulated or lower (300):
GAS2L1, SETD4, TM2D1, MRPL16, ATP6V0A2, TNFSF12, H3C11, ANP32A, PUM1, GABRA5, PLAA, SEPHS1, IGFBP4, PIAS2, RIF1, ZNF614, STX2, KIF2A, PEX26, ZFYVE26, NOX4, TMEM127, CPLANE2, KLHL7, HBD,
ABI2, DEXI, ZSCAN32, MYO1B, MYO19, VANGL1, TMEM109, CREB1, NOP16, SOX1, ZZEF1, NECTIN3, MTERF3, MTRR, RFC4, PPP1R12B, ZNRD2, RPS23, H2BC13, GNA14, SLC19A1, AOC1, PUS7, CYRIB, MAP3K3,
DFFB, SETDB1, ZC3H4, MAU2, DCAF15, CHAF1B, CRIPT, PITPNB, MIF, RPL21, DUSP10, PHKG2, FBXW10B, FOXJ3, LBR, IARS2, UQCRH, LIN7B, APEX1, AKAP3, SP110, MTA1, AGFG1, MYH14, IL36R,
PRO2012, RPIA, SRSF1, GSDMD, CRKL, SMG7, FAM110D, BAX, MINDY1, CCL24, SMARCD2, SDHB, CCNB1, GZMM, LMNB1, BHLHE40, TERF2IP, RUBCN, ATXN2, GP9, TMEM260, ONECUT1, CDR2, YLPM1, ZNF221,
RANBP1, RPL23AP53, RPS6, DUSP8, CCDC134, NCLN, TASOR, LINC01711, RTEL1, ATP6V1B2, EEF1A2, EXTL2, TIMM22, DPEP2, GFUS, SUZ12, FBXW4, ARNT, CSTPP1, OXA1L, TRPC2, PIDD1, GNPDA1, UBE2M, FRS3,
RPN1, ATAD3A, MTFR1, PIK3R4, CCNE2, ECH1, ZNF79, RWDD2B, KDSR, CEP250, FSTL3, POU6F2, CELF1, SETD2, BUB1, MAST4, SLC66A3, MAFK, MYO9B, TLK2, TGS1, POU3F4, CDK4, TIMELESS, SLC25A3,
PRSS21, SNX13, IL18R1, NAALADL1, CSRP1, RAB8A, GPR19, PITPNM3, PHF20L1, HOXD13, CNOT9, CEMIP2, ZNF142, N4BP2L1, ZNF408, PDGFB, NSL1, FCMR, GART, MTARC2, STAT6, REN, SH2D3C, TAF9, PCNA,
PRKACA, FOSL1, KLK10, RGSL1, UMPS, AUNIP, UBE2C, DCAF8, BAG3, MLX, MFAP3, FBXO41, LSM14A, YJU2B, SRSF2, RBL1, SPG21, QRICH1, DIO3, S100A13, PRIM2, MICA, GDF15, VPS37A, RNASEH1,
APBB1IP, APBB1, SSH3, MBD1, IL1RAP, CDK2, LSM2, BTF3, MRPS16, LAMP1, MLLT10, C2CD5, THADA, DLST, HOXA6, PACS1, MTNAP1, ZNF24, RASA2, PIP5K1A, CBX5, H1-5, EXOG, MCMBP, TRIM21,
ARHGAP1, SMIM2, MTF2, ZNF668, HCN4, USP6, SFPQ, STRN4, NME1, SZRD1, ENTREP3, ALDOA, LMTK2, ATG9A, EXOSC9, EML4, SCNN1D, ALDH7A1, METTL3, CC2D1A, POLA1, ST8SIA4, SORBS3, GRIK4, E2F1,
NUP85, CLASRP, TBX2, UBA52, SET, STAM2, ZMYM4, NFRKB, PAXIP1, DRAP1, UBE3C, BABAM2, NUP153, PDLIM2, NR2F6, PCDHB11, APOLD1, RPS19, SLC25A32, KDM4A, RALB, NCR1, CNGA3, ACBD4, USP1,
STK25, SHCBP1, FAM114A2, TADA2A, R3HDM1, PSMD1, ANGEL2, ILK, EHBP1L1, GNA11, FTSJ3, GGA3, NUDT1, MTERF1, ATP2B3, EML3, RHOT1, TRAF5, KCNC4, C2orf42, APAF1, SPATA6, FLJ20712, LCAT, TRIM32
